CPC013 PC3 6H-BRD-A82628254-10.0
Homo sapiens, Enrichr library LINCS L1000 Chem Pert

Set type: genes differentially expressed after treatment with a drug or compound
Resource: https://clue.io/

Up-regulated or higher (20):
- CDH3 (cadherin 3)
- CST6 (cystatin E/M)
- CYP51A1 (cytochrome P450 family 51 subfamily A member 1)
- FBXO9 (F-box protein 9)
- GOLT1B (golgi transport 1B)
- HMOX1 (heme oxygenase 1)
- HSPG2 (heparan sulfate proteoglycan 2)
- HUNK (hormonally up-regulated Neu-associated kinase)
- HUS1 (HUS1 checkpoint clamp component)
- IPO7 (importin 7)
- KLHL26 (kelch like family member 26)
- L1CAM (L1 cell adhesion molecule)
- LMX1B (LIM homeobox transcription factor 1 beta)
- NOX4 (NADPH oxidase 4)
- NR0B1 (nuclear receptor subfamily 0 group B member 1)
- NR0B2 (nuclear receptor subfamily 0 group B member 2)
- NRG1 (neuregulin 1)
- SIGLEC8 (sialic acid binding Ig like lectin 8)
- TJAP1 (tight junction associated protein 1)
- WASHC3 (WASH complex subunit 3)

Down-regulated or lower (19):
ACTL8, ADAMTS2, AP2S1, ASIC2, ASMT, ATXN7L1, BABAM2, BAIAP2, CASP10, CD3G, CEP85, CLDN18, CLDN7, CREM, EHD3, EPB41L2, FMO2, NMT1, WDR26
